# piribedil-6333

Organism: Homo sapiens
Source: Harmonizome dataset CMAP Signatures of Differentially Expressed Genes for Small Molecules
Set type: small molecule perturbation
Association: gene-small molecule associations by differential expression of gene following small molecule perturbation
Measurement: gene expression by microarray

Increased expression (98):
LY6D, G3BP1, PRDM1, APOLD1, ARHGAP35, SLC22A14, RPP25, FLJ11292, INPP5J, XRCC6, REST, ABCC2, PVR, MXRA8, FLT4, LILRB3, CEACAM4, COL11A2, CLCN7, USB1, ADRA1D, CDC25C, GLYR1, MAPK11, ARID1A,
VAMP2, RYR2, CXCR6, SLC2A5, TBX6, VAV3, ABCG1, HSPB6, CLEC3B, FAM162A, ITM2A, GBP1, TGM1, SLC11A1, YIF1B, OGFR, RPGRIP1L, A4GALT, BNIP1, COL14A1, BEGAIN, HBS1L, CSF1, CNTNAP2, PLEKHA6,
ITGB4, SCN10A, PCK1, ST3GAL5, MYL10, HKDC1, SSX3, DTX2P1-UPK3BP1-PMS2P11, NEURL1, ICOSLG, TGFBR2, HCFC1R1, TNFRSF13B, FOXO4, ZXDB, GPR3, ADAM28, SRSF1, FGF1, EXD3, TP53I11, WWOX, PLXNB3, ATPAF2, FGFR2,
EMID1, LYL1, OLFML2B, LHX2, SUSD5, SEMA3B, APC, OLAH, VWA1, PDE3B, SLC1A7, CDKN1C, TSKU, CNGB3, EFNB3, TF, FURIN, ERO1B, IFIH1, FBLN1, OPA3, ANXA2P1, LAMC2

Decreased expression (100):
AKIP1, AKT1, ANKZF1, APOBEC3B, ARHGAP5, ASB13, BCAS4, BCOR, BRIP1, C1R, C21orf91, CARD8, CCDC106, CDC37L1, CDK5RAP2, CHEK2, CRADD, CSGALNACT2, DCAF13, DDX31, DDX6, DENND4A, DIXDC1, DLEU2, DOLPP1,
FAM193B, FKBPL, FPGT, FRAT2, FSTL3, GAMT, H2BC6, H3C8, HJURP, HLX, ING3, JUNB, LAMB2, LGALS3BP, LIG1, LOC100286895, LONRF3, LPAR6, LRP5L, LYPD1, MANSC1, MAP3K2, MAP4K2, MECR, MED15,
METTL25B, MFSD12, MRGBP, NALF1, NECAP1, NOTCH1, NPY1R, NRTN, NXPE3, OR7E156P, OTUD3, PCTP, PECR, PEX26, PLA2G15, POLR2J2, PRMT7, PRR3, PTPN13, REEP4, RP2, RPS17P5, SCAND1, SCG5, SLC25A20,
SLC25A23, SLC35G2, SLC3A1, SLC46A3, SMU1, SND1-IT1, SOX12, SPAG1, STIMATE, TAF13, THBS3, TINF2, TMCC2, TNRC6B, TRMU, TSPAN1, UBAC1, UGGT1, WDR37, WWC2, ZNF432, ZNF528, ZNF592, ZNF654, ZNF747
